# CPC018 A549 24H-mebendazole-10.0

Organism: Homo sapiens
Source: Enrichr library LINCS L1000 Chem Pert
Set type: genes differentially expressed after treatment with a drug or compound
Resource: https://clue.io/

Up-regulated or higher (86):
DECR2 IKBKE DLGAP4 MICALL1 BSPRY FAM153A EGF INKA2 NPC1 EPHX2 CDC40 CD80 ARSD BMP10 P4HA2 CEP104 CBFA2T2 FGFR4 SZRD1 CLDN15 ASMTL FGA KATNA1 ASMT HNRNPAB
ZNF862 ZNF821 ASMTL-AS1 HLTF ASCL2 NALF1 ADSL BAIAP2 NREP APOOL CHCHD7 FAM149B1 CLDN7 HLF LRFN4 ELF5 PRNP CFLAR CYP3A43 CCHCR1 KAZALD1 IMPG1 RASL12 BNIP3L AKR1B1
BCL7C PSG6 CCL18 EPOR DUSP4 DKFZP434A062 NQO2 ALDH4A1 KIF18B ZNF83 CYP51A1 IKBKB PCLAF C1orf116 TAX1BP1 C1orf35 SH3BP5 CPN2 DYRK2 VIPAS39 HEG1 EI24 DYSF AKAP13 AAGAB
KIAA0509 HEBP1 ATP1B1 H2BC4 SGF29 ATXN10 ODR4 EMC7 RAD50 TAF1A CCND2

Down-regulated or lower (98):
ABCC3, ABCC6, ACTL6B, ACTL7A, ADRA1A, AKAP13, ANKRD12, APOOL, ARHGAP33, ASCL1, ASPH, ATF4, ATP5MJ, ATXN7L1, B3GALT1, B3GNT3, BIRC2, BLMH, BNIP3, CALY, CASKIN2, CASP10, CCDC40, CD24, CD58,
CD81, CDK13, CDSN, CHL1, CLN3, CLPP, COPS2, COPS8, CR2, CRB1, DCK, DCP1A, DLK2, DUSP26, DUSP7, DYNC1LI2, DYRK2, EDEM1, EIF4A1, ELOVL6, EMX1, ENTPD7, EP300, ERGIC3, ESR1,
ETF1, EVA1B, FMR1, GAPDH, GART, GGTLC1, GNG5, GOLGA2, GTF2H3, GYG2, HADHB, HBB, HNRNPH2, IDH2, IGFBP1, IGFBP2, IPO9, KCND3, LMF2, LSR, MELK, MIA2, MVD, NALF2, NFIB,
NIPSNAP1, NOP14-AS1, ODAD2, PGAP3, PGM1, PHC1, PIN1, PPAN, PROS1, PSTPIP2, RASA1, RPAP1, SHB, SNHG20, SYPL1, TENT4A, TM9SF3, TP53BP2, USP14, ZNF813, ZWILCH, ZWINT, ZXDB
